# LPAR1 knockdown 96h MCF7

Organism: Homo sapiens
Source: Enrichr library L1000 Kinase and GPCR Perturbations
Set type: genes differentially expressed after knockdown, knockout, mutation or overexpression of the named gene
Resource: https://clue.io/

Up-regulated or higher (300):
AANAT, ABHD18, ACP2, ACTL7A, ACTR5, ADAM30, ADCYAP1R1, ADGRG3, AGRP, ANKLE2, ANKRD17, AP5Z1, APOE, APOO, ARAP3, ARL4D, ARR3, ASCL3, ATG10, ATP10A, ATP1B2, BCAP29, BCAT2, BCKDHA, BRD4,
BTN2A1, C1orf159, C1orf56, C8orf44, CA8, CADM1, CALML3, CANT1, CASP9, CATSPERZ, CCDC15, CCDC30, CCDC57, CD300A, CDC16, CDC42EP3, CEACAM3, CEACAM4, CETN1, CFAP74, CHAF1A, CHRM3, CHRNE, CLCF1, CLN8,
CLOCK, CLP1, CNR2, CNTN2, COG5, CPT2, CRCP, CRHR2, CSHL1, CST8, CUL3, CYP2C19, CYRIB, DAZAP1, DDX31, DGCR11, DGKG, DHX29, DIDO1, DKFZP547G183, DMWD, DNAH17, DNAI1, DRD2, DRD5,
DSG3, DSTNP2, DYNC2I1, ECHDC3, EFR3B, EGOT, EHMT2, EIF3I, ELL, ELOVL5, EPB41L5, FAAP24, FAM107A, FAM20B, FARSA, FBXW2, FOXJ1, FRG1, GABRB2, GAS6, GBF1, GBX1, GH2, GJD2, GK,
GNB3, GPR75, GRPR, H2AZ2, HIRA, HYDIN, IFNA17, IFNA21, IFT122, IGF2BP2, IKZF2, IL1B, IL36A, INE1, INPP5B, IQGAP1, KCNC1, KHSRP, KIAA0485, KIR3DL1, KIR3DL3, KIR3DX1, KLHL28, KLK13, KLRD1,
KTN1, LAG3, LAMA1, LGALS9, LIN28A, LOC100272228, LRP2BP, LRRC40, LYL1, MAK, MC5R, MCM4, MDN1, MGC2752, MKLN1, MMP11, MNAT1, MOK, MPC2, MPDU1, MPP2, MPP3, MRPL24, MRPS12, MRPS18B,
MTA2, MTREX, MUS81, MVK, MYL10, MYO10, MYOD1, MZF1, NAA11, NAB2, NCALD, NCF2, NDUFAB1, NDUFAF1, NEUROG1, NFIC, NFKB2, NLK, NME6, NOS1, NREP, NTF3, NTRK3, NUCB1, NUP98,
OR1G1, OR6A2, OR7A5, OR7E24, OSBPL1A, OTULINL, OVOL1, P4HB, PCBD1, PDE4C, PDHX, PER1, PGK1, PI3, PLAAT2, PLEKHJ1, PNOC, POLR2H, POLR2J4, POM121L2, POP1, PPID, PRDM1, PRKCG, PRPF19,
PRPF31, PRRC2A, PRRG4, PRY, PSD4, PSG11, PTBP1, PTDSS2, PTPN7, PXMP2, QPCTL, RAB11FIP1, RAB30, RANBP9, RBMS2, RIOK3, RLBP1, RNF146, RNF167, RNF185, RORB, RPA4, RPGRIP1, RPL9, RPS16,
RPS3A, RRN3P1, RRP8, RUVBL2, RXRB, RYR2, SAG, SCAND2P, SCCPDH, SCD, SH2B2, SH2D2A, SHPK, SHTN1, SIRT3, SLC24A2, SLC46A3, SLC67A1-AS, SLC9A3, SMAD5, SMG9, SNRPA, SNX29, SPTBN5, SRGAP3,
SRRT, SSBP2, STX1A, SUB1, SYT12, TAF1, TBL2, TEFM, TESK2, TEX13B, TEX14, TFDP2, TGIF2, TNFSF14, TNK2, TPD52, TRIT1, TSPY1, TUB, TUBA3C, TULP2, UBE2H, UBR2, UCHL5, UNC5C,
USO1, USP2, UTP6, VPS28, VRK3, WDR46, WDR76, WNT6, WRN, YY1AP1, ZBP1, ZC3H7B, ZCWPW1, ZNF207, ZNF276, ZNF280A, ZNF337, ZNF451, ZNF551, ZNF573, ZNF587, ZNF654, ZNF692, ZNF787, ZSCAN32

Down-regulated or lower (300):
ABI1, ABO, ACKR1, ADAMTS20, ADGB, ADM2, ADRB3, AGMAT, AOC2, AOC4P, APLNR, ASIP, ASMT, ATAD2B, ATP1B4, ATP2B3, AVL9, BAG5, BAIAP2L2, BRDT, BRINP3, BTBD7, BTF3P11, C22orf31, CAD,
CADM4, CASKIN2, CCDC144A, CD28, CDH1, CDH20, CDKL5, CEBPB, CERNA1, CFAP43, CHD5, CHML, CHPF, CHRNA4, CLCA3P, CLDN9, CMKLR1, COX11, CPLX2, CPNE6, CROCC, CRYBA1, CTAGE1, CTDNEP1, DBNDD1,
DCAF17, DCLRE1A, DCUN1D1, DDX19A, DELEC1, DGKE, DHPS, DIAPH3, DKK2, DLX6, DNAJA3, DOC2B, DOCK1, DOCK5, DOK4, DPH5, EFNA5, EMILIN1, EPM2A, EPN1, ERGIC3, ESF1, EXOC7, EXOG, FABP2,
FAM135A, FAM66D, FBP2, FBXO24, FGF7, FGF8, FHOD1, FLJ13224, FLT3LG, FOXD2, FOXN3, FSCN2, FTL, FZR1, GARNL3, GCM2, GNGT1, GPR137, GRK4, GSR, H1-1, H4C6, HECW1, HEXA-AS1, HHAT,
HIVEP1, HNF1B, HOXA6, HPR, HPS1, HS3ST1, HSD17B3, HSPA4, ICAM1, ICMT, IFNA1, IFNA5, IFNA6, IFNA8, IGH, IKZF4, IL12B, IL25, IL26, INSRR, IQCK, IST1, ITGB5, JAK2, KCNJ13,
KDELR3, KDM4D, KIF1C, KIF24, KLHDC2, KLHL36, KNL1, KRT35, KRTAP2-4, KRTAP4-7, KSR1, LARGE1, LARP4B, LBX1, LILRB2, LIMK1, LINC00837, LMO7, LOC100127886, LOC100131532, LOC1720, LOC400084, LORICRIN, LRRC31, LTN1,
LYPLA2, LYPLA2P1, MAGEB3, MAPKAPK5-AS1, MGAT5, MIA2, MIF, MLNR, MMP20, MNMIP1, MRM1, MSH4, MTCH2, MTHFS, MTMR4, MTSS1, MYH14, MYL3, NAA16, NDOR1, NDST2, NDST4, NECTIN1, NIN, NMRK2,
NMUR1, NOX3, NPEPL1, NRDE2, NSMCE4A, NSUN7, NT5C, NUFIP1, OGG1, OLAH, ONECUT1, OPRM1, OR1E1, OR3A1, OSGIN2, PAPOLB, PARD6B, PAWR, PBRM1, PCCB, PCDHA2, PCDHGA10, PCDHGB6, PCSK2, PCYT2,
PDX1, PIK3R2, PIN1P1, PIWIL1, PLA2G3, PMCHL1, POFUT1, POU3F1, POU3F4, POU4F2, PPEF2, PPP3CB, PRDM8, PRDM9, PTH, PUM2, PVR, PYGO1, RAB4B, RAVER2, RBMXL2, RFPL1, RGS2, RIF1, RIPPLY3,
RNASEH2A, RND3, RNF2, RPIA, RPS13, RPS29, RRP1, RTEL1, RUNX1, SBSPON, SCN11A, SCNN1D, SEMA3E, SENP5, SGCG, SH2D1A, SIGLEC8, SLC15A1, SLC22A17, SLC22A2, SLC2A4, SLC37A1, SLC4A1AP, SLC66A3, SLC7A1,
SLURP1, SMARCAL1, SMPD1, SOX1, SP4, SPATA31C2, SPO11, SQSTM1, SSR1, SSTR5, STAG3L4, STAMBPL1, STMN1, SUMO2, SYCP1, TAF7L, TAS2R7, TBC1D29P, TBKBP1, TEX30, TFAM, TGDS, TIMM23, TLR4, TMEM238L,
TMOD2, TONSL, TRIM48, TTI2, TTTY2, UBE2A, UNC93A, USH2A, USP14, UTF1, UTP18, VENTXP1, WWC3, XPNPEP1, ZBTB14, ZCCHC10, ZFP30, ZFP69B, ZNF174, ZNF234, ZNF254, ZNF324B, ZNF334, ZNF552, ZNF674
